Celecoxib_SNU-423
Homo sapiens, Harmonizome dataset Tahoe Therapeutics Tahoe 100M Perturbation Atlas

Celecoxib perturbation in SNU-423 cell line (Tahoe Therapeutics)

Set type: drug perturbation
Association: gene-drug perturbation associations by differential expression of gene following drug perturbation
Measurement: gene expression by RNA-seq

Increased expression (100):
- SOD2 (superoxide dismutase 2)
- COL6A3 (collagen type VI alpha 3 chain)
- TRIO (trio Rho guanine nucleotide exchange factor)
- PDE10A (phosphodiesterase 10A)
- IQCJ-SCHIP1 (IQCJ-SCHIP1 readthrough)
- DST (dystonin)
- HSP90AB1 (heat shock protein 90 alpha family class B member 1)
- VCAN (versican)
- FRMD4A (FERM domain containing 4A)
- FNDC3B (fibronectin type III domain containing 3B)
- DCBLD2 (discoidin, CUB and LCCL domain containing 2)
- GBE1 (1,4-alpha-glucan branching enzyme 1)
- MYH9 (myosin heavy chain 9)
- PLOD2 (procollagen-lysine,2-oxoglutarate 5-dioxygenase 2)
- NAV2 (neuron navigator 2)
- IGFBP3 (insulin like growth factor binding protein 3)
- MYOF (myoferlin)
- FTH1 (ferritin heavy chain 1)
- GRIN2A (glutamate ionotropic receptor NMDA type subunit 2A)
- SMAD3 (SMAD family member 3)
- IMMP2L (inner mitochondrial membrane peptidase subunit 2)
- FNIP1 (folliculin interacting protein 1)
- CD44 (CD44 molecule (IN blood group))
- GLIS3 (GLIS family zinc finger 3)
- TENT5A (terminal nucleotidyltransferase 5A)
- EDIL3 (EGF like and discoidin domains 3)
- MSN (moesin)
- JMJD1C (jumonji domain containing 1C)
- RUNX1 (RUNX family transcription factor 1)
- ATXN1 (ataxin 1)
- KCNMA1 (potassium calcium-activated channel subfamily M alpha 1)
- BNIP3 (BCL2 interacting protein 3)
- MAGI2 (membrane associated guanylate kinase, WW and PDZ domain containing 2)
- EEF1A1 (eukaryotic translation elongation factor 1 alpha 1)
- NAV1 (neuron navigator 1)
- SPTBN1 (spectrin beta, non-erythrocytic 1)
- ETS1 (ETS proto-oncogene 1, transcription factor)
- IL1RAPL1 (interleukin 1 receptor accessory protein like 1)
- UBA6 (ubiquitin like modifier activating enzyme 6)
- VEGFA (vascular endothelial growth factor A)
- CD109 (CD109 molecule)
- ITGA2 (integrin subunit alpha 2)
- HDAC9 (histone deacetylase 9)
- HIVEP2 (HIVEP zinc finger 2)
- ASPH (aspartate beta-hydroxylase)
- P4HA1 (prolyl 4-hydroxylase subunit alpha 1)
- USP9X (ubiquitin specific peptidase 9 X-linked)
- LAMP2 (lysosome associated membrane protein 2)
- NDRG1 (N-myc downstream regulated 1)
- TANC2 (tetratricopeptide repeat, ankyrin repeat and coiled-coil containing 2)
- ABCA1 (ATP binding cassette subfamily A member 1)
- ZNF292 (zinc finger protein 292)
- APLP2 (amyloid beta precursor like protein 2)
- NHS (NHS actin remodeling regulator)
- CITED2 (Cbp/p300 interacting transactivator with ED-rich tail 2)
- ZMIZ1 (zinc finger MIZ-type containing 1)
- MMP12 (matrix metallopeptidase 12)
- EIF4G2 (eukaryotic translation initiation factor 4 gamma 2)
- GPC6 (glypican 6)
- AGAP1 (ArfGAP with GTPase domain, ankyrin repeat and PH domain 1)
- ANO6 (anoctamin 6)
- ARRDC3 (arrestin domain containing 3)
- ZSWIM6 (zinc finger SWIM-type containing 6)
- MACF1 (microtubule actin crosslinking factor 1)
- ASAP1 (ArfGAP with SH3 domain, ankyrin repeat and PH domain 1)
- MYO1B (myosin IB)
- TPM1 (tropomyosin 1)
- PSD3 (pleckstrin and Sec7 domain containing 3)
- GOLGB1 (golgin B1)
- CADM1 (cell adhesion molecule 1)
- IFIT2 (interferon induced protein with tetratricopeptide repeats 2)
- PRELID2 (PRELI domain containing 2)
- RND3 (Rho family GTPase 3)
- SDK1 (sidekick cell adhesion molecule 1)
- TRAM2 (translocation associated membrane protein 2)
- HELZ (helicase with zinc finger)
- FMNL2 (formin like 2)
- LPP (LIM domain containing preferred translocation partner in lipoma)
- SBF2 (SET binding factor 2)
- ENO1 (enolase 1)
- ESYT2 (extended synaptotagmin 2)
- PTPN14 (protein tyrosine phosphatase non-receptor type 14)
- ZBTB38 (zinc finger and BTB domain containing 38)
- LCOR (ligand dependent nuclear receptor corepressor)
- RBMS3 (RNA binding motif single stranded interacting protein 3)
- CDCP1 (CUB domain containing protein 1)
- SLC8A1 (solute carrier family 8 member A1)
- TPM3 (tropomyosin 3)
- PPARD (peroxisome proliferator activated receptor delta)
- RAI14 (retinoic acid induced 14)
- ANKS1B (ankyrin repeat and sterile alpha motif domain containing 1B)
- PTPRK (protein tyrosine phosphatase receptor type K)
- DUSP10 (dual specificity phosphatase 10)
- AHR (aryl hydrocarbon receptor)
- KLF12 (KLF transcription factor 12)
- WWOX (WW domain containing oxidoreductase)
- AKAP12 (A-kinase anchoring protein 12)
- HSP90AA1 (heat shock protein 90 alpha family class A member 1)
- ERBIN (erbb2 interacting protein)
- RFX3 (regulatory factor X3)

Decreased expression (100):
VIM, TPT1, HLA-B, FTL, IER3, GAPDH, PTMA, TMSB10, MT2A, RPS24, RPL35A, RPL23, SPARC, RPL37A, RPS6, RPLP2, RPLP1, RPL36A, RPS3, RPS8, HSPA5, ACTG1, RPS23, RPS12, RPL26,
EIF1, RPS13, RPL7A, HLA-A, RPL31, RPL19, RPL9, RPL38, WSB1, RPS27A, RPS19, RPL11, NAP1L1, RPL36, RPS21, RPS25, RPS29, RPL34, RACK1, HSP90B1, HLA-E, RPL12, P4HA2, RPS4X, RPL28,
IFITM3, RPL27A, RPLP0, BTG1, COL1A1, GNAS, RPS10, RPL37, RPS16, VCL, RPS14, NT5C2, TPM4, S100A9, RPL15, RPS20, KPNB1, RPL32, RPS27, ADM, UGCG, RPL13A, RPL5, RPL35, CTSD,
RPS5, SLC25A5, RABGEF1, VDAC1, ACSL4, B2M, ENO2, SLC38A1, ARL6IP1, RPS11, GNB1, RPL8, RPS15, INTS6, RPL30, MARCKS, RPS17, CAVIN1, CD63, HNRNPH1, PTP4A2, RPL10A, PNISR, KDM3A, MARCHF6
